Organism: Homo sapiens
Source: Harmonizome dataset LINCS L1000 CMAP Chemical Perturbation Consensus Signatures
Set type: small molecule perturbation
Association: gene-small molecule associations by differential expression of gene following small molecule perturbation
Measurement: gene expression by L1000 assay

Increased expression (60):
- CDC20 (cell division cycle 20)
- IKBKE (inhibitor of nuclear factor kappa B kinase subunit epsilon)
- NGRN (neugrin, neurite outgrowth associated)
- NMT1 (N-myristoyltransferase 1)
- PSMD10 (proteasome 26S subunit, non-ATPase 10)
- DUSP3 (dual specificity phosphatase 3)
- LYN (LYN proto-oncogene, Src family tyrosine kinase)
- CREB3L1 (cAMP responsive element binding protein 3 like 1)
- STAMBPL1 (STAM binding protein like 1)
- CLCA2 (chloride channel accessory 2)
- EDN2 (endothelin 2)
- KRT15 (keratin 15)
- APOH (apolipoprotein H)
- STAT5B (signal transducer and activator of transcription 5B)
- COL4A5 (collagen type IV alpha 5 chain)
- PTPRG (protein tyrosine phosphatase receptor type G)
- IRS1 (insulin receptor substrate 1)
- FOXN3 (forkhead box N3)
- CUL9 (cullin 9)
- CAST (calpastatin)
- KDSR (3-ketodihydrosphingosine reductase)
- HYAL2 (hyaluronidase 2)
- MKS1 (MKS transition zone complex subunit 1)
- SLC43A1 (solute carrier family 43 member 1)
- BCL2L14 (BCL2 like 14)
- FAM174B (family with sequence similarity 174 member B)
- ZC3H13 (zinc finger CCCH-type containing 13)
- CALML4 (calmodulin like 4)
- RETREG3 (reticulophagy regulator family member 3)
- DNAI2 (dynein axonemal intermediate chain 2)
- HMG20A (high mobility group 20A)
- GK3 (glycerol kinase 3)
- ADGB (androglobin)
- CLIC2 (CLIC family member 2)
- TMT1A (thiol methyltransferase 1A)
- FMO5 (flavin containing dimethylaniline monoxygenase 5)
- LTBR (lymphotoxin beta receptor)
- ATG4A (autophagy related 4A cysteine peptidase)
- SLC52A1 (solute carrier family 52 member 1)
- ACSM3 (acyl-CoA synthetase medium chain family member 3)
- VAV3 (vav guanine nucleotide exchange factor 3)
- JMJD7 (jumonji domain containing 7)
- SFRP1 (secreted frizzled related protein 1)
- CDH12 (cadherin 12)
- GRAMD2B (GRAM domain containing 2B)
- ZBTB7C (zinc finger and BTB domain containing 7C)
- SNAI2 (snail family transcriptional repressor 2)
- ITIH2 (inter-alpha-trypsin inhibitor heavy chain 2)
- DEPTOR (DEP domain containing MTOR interacting protein)
- IFI16 (interferon gamma inducible protein 16)
- TCTN1 (tectonic family member 1)
- NRTN (neurturin)
- HNMT (histamine N-methyltransferase)
- EED (embryonic ectoderm development)
- FHIT (fragile histidine triad diadenosine triphosphatase)
- SLC43A3 (solute carrier family 43 member 3)
- SERPINB3 (serpin family B member 3)
- PTEN (phosphatase and tensin homolog)
- TEAD3 (TEA domain transcription factor 3)
- SEC62 (SEC62 preprotein translocation factor)

Decreased expression (58):
- HSD17B10 (hydroxysteroid 17-beta dehydrogenase 10)
- PFKL (phosphofructokinase, liver type)
- APBB2 (amyloid beta precursor protein binding family B member 2)
- SRSF6 (serine and arginine rich splicing factor 6)
- MVB12B (multivesicular body subunit 12B)
- SHB (SH2 domain containing adaptor protein B)
- GNG4 (G protein subunit gamma 4)
- ENTREP2 (endosomal transmembrane epsin interactor 2)
- TRAPPC10 (trafficking protein particle complex subunit 10)
- POLR2J4 (RNA polymerase II subunit J4 (pseudogene))
- CASP2 (caspase 2)
- CDC42 (cell division cycle 42)
- MAMLD1 (mastermind like domain containing 1)
- GTF3C4 (general transcription factor IIIC subunit 4)
- HSPA8 (heat shock protein family A (Hsp70) member 8)
- UBA5 (ubiquitin like modifier activating enzyme 5)
- C11orf21 (chromosome 11 open reading frame 21)
- SLC25A36 (solute carrier family 25 member 36)
- FRMPD4 (FERM and PDZ domain containing 4)
- LOC202181
- CA4 (carbonic anhydrase 4)
- AHI1 (Abelson helper integration site 1)
- IFT22 (intraflagellar transport 22)
- TUBA1B (tubulin alpha 1b)
- RASA2 (RAS p21 protein activator 2)
- EIF4G1 (eukaryotic translation initiation factor 4 gamma 1)
- DDA1 (DET1 and DDB1 associated 1)
- RFXAP (regulatory factor X associated protein)
- B3GALNT1 (beta-1,3-N-acetylgalactosaminyltransferase 1 (Globoside blood group))
- TUBA1C (tubulin alpha 1c)
- USP2 (ubiquitin specific peptidase 2)
- GREM2 (gremlin 2, DAN family BMP antagonist)
- NR2C2 (nuclear receptor subfamily 2 group C member 2)
- FEZF2 (FEZ family zinc finger 2)
- EML1 (EMAP like 1)
- SOX9 (SRY-box transcription factor 9)
- CFLAR (CASP8 and FADD like apoptosis regulator)
- GATD3 (glutamine amidotransferase class 1 domain containing 3)
- TAF9B (TATA-box binding protein associated factor 9b)
- NECAB3 (N-terminal EF-hand calcium binding protein 3)
- GIPR (gastric inhibitory polypeptide receptor)
- WNT2B (Wnt family member 2B)
- SPINT2 (serine peptidase inhibitor, Kunitz type 2)
- SLC7A6 (solute carrier family 7 member 6)
- LSM14A (LSM14A mRNA processing body assembly factor)
- BMPR2 (bone morphogenetic protein receptor type 2)
- ADCYAP1 (adenylate cyclase activating polypeptide 1)
- TMSB10 (thymosin beta 10)
- SULF1 (sulfatase 1)
- IL17RB (interleukin 17 receptor B)
- BFSP1 (beaded filament structural protein 1)
- NR2F6 (nuclear receptor subfamily 2 group F member 6)
- PSIP1 (PC4 and SRSF1 interacting protein 1)
- POLR3F (RNA polymerase III subunit F)
- PSMB7 (proteasome 20S subunit beta 7)
- HAPLN2 (hyaluronan and proteoglycan link protein 2)
- TSPAN32 (tetraspanin 32)
- KNTC1 (kinetochore associated 1)

Gene list: BRD-K83098569
